Gene set: RXRA knockdown 96h HEPG2
Species: Homo sapiens
Database: Enrichr library L1000 Kinase and GPCR Perturbations
Set type: genes differentially expressed after knockdown, knockout, mutation or overexpression of the named gene
Resource: https://clue.io/

Up-regulated or higher (300):
ACAP2, ACKR5, ACVR1B, ADAM22, ADPGK, AFG2B, AGR2, AKAP9, ALMS1, ALOXE3, AMBRA1, ANKMY1, AOC2, APAF1, APOBEC3G, ARHGEF7, ARID4B, ASCL3, ATP2C1, ATP6V1C1, B9D2, BAZ2A, BBS9, BMP3, BTN2A1,
BTNL3, C2CD2L, CA5B, CACNA1B, CAMSAP1, CAPN11, CCDC28A, CCDC33, CCNH, CD2AP, CD58, CDK13, CDK20, CDK3, CDK5R1, CDK7, CEACAM4, CENPQ, CFAP74, CHD9, CHRNG, CIRSR, CLDN11, COLEC10, CREBBP,
CSGALNACT2, CYLC1, CYTH2, DENND4A, DGCR2, DOK3, DPY19L4, DRICH1, DROSHA, DSTYK, DUSP11, DYNC2H1, EDRF1, EFCAB6, EGF, EGFR, EIF3J, ELF2, ELK4, ELL, ELP6, EPHA5, ERP44, ESS2, EYA3,
FAM204A, FAM20B, FANCE, FBXL18, FBXO38, FBXO42, FBXW10B, FEM1B, FEZF2, FGF8, FGFR2, FRMD4B, FRMD8, FSTL4, GABRA4, GADD45A, GAN, GDF11, GHR, GHSR, GPR137, GPR27, GPR32, GPR50, GRM6,
GTPBP1, GTPBP10, H3-4, HCN4, HECW1, HINFP, HIVEP1, HLA-DMA, HPS1, HUS1, IFT38, IFT56, IKBKB, IL22, IL25, INE1, INSRR, IQSEC3, IRAK4, IRF2, ITGA2, KCMF1, KCNC3, KCNJ14, KCNV1,
KCTD13, KHDC4, KIAA0319, KIF17, KIF25, KIR3DS1, KIT, KLHL18, KLRD1, KRT38, KTN1, KXD1, LANCL2, LCOR, LINS1, LOC100130354, LOC100130741, LOC157562, MANBA, MAPKAPK5, MAPKBP1, MARS1, MAU2, MEAK7, MECP2,
MED17, MED31, MOCS1, MPP2, MTFR1, MYO5A, NACA, NDUFAF5, NECAP1, NEMF, NFE2L2, NFKBIB, NHERF4, NIPBL, NIT1, NMBR, NUP153, NUP214, OGA, ONECUT1, OR2J2, ORAI2, OTUD4, OXCT1, PAFAH1B1,
PARP11, PCDH7, PCDHGA9, PDCD11, PDE12, PDZD7, PEX5L, PGCKA1, PHF2, PHF20L1, PHTF1, PIAS1, PIK3C3, PIWIL2, PKDREJ, PLA2R1, PLAAT2, PLEKHF1, PMM2, POFUT2, POLD3, PPM1A, PRAMEF10, PRCC, PRDM10,
PRDM13, PRKAG2, PRO2012, PSMA2, PTCH2, PTPN1, PTPN22, QRICH1, RAD54L2, RADX, RBM15B, RBM48, RBPJL, RFC1, RFPL1S, RGS12, RHEB, RHPN1-AS1, RIC3, RMC1, RMDN3, RNF17, RNF41, RO60, RPGRIP1,
RPS14, RRH, RSF1, SAXO6, SCAND2P, SEC24B, SETDB1, SIRT6, SLC35A1, SLC9A7, SMG7, SMNDC1, SMURF1, SNCA, SOX2, SP100, SP2, SP3P, SPATA2, SSTR3, ST6GALNAC2, STAM2, STK3, STX6, STYK1,
TAF2, TAF4B, TAF6L, TAP2, TAPBP, TAPT1, TAS2R13, TBX21, TCP11, TEX11, TRAFD1, TRAP1, TRBV10-2, TRD, TRPV5, TSC22D3, TSNAXIP1, TTLL5, TULP2, TYW2, UBAP2L, UBE3A, UBR2, UNC13A, VDAC1,
VN1R1, VPS13A, VPS13B, VPS41, VPS45, VPS50, WDR70, WHRN, WRNIP1, YIPF4, ZBTB7A, ZCCHC14, ZCCHC4, ZFR2, ZNF215, ZNF280B, ZNF3, ZNF322P1, ZNF384, ZNF473, ZNF574, ZNF701, ZNF770, ZNF79, ZZEF1

Down-regulated or lower (300):
CROCCP3, ECH1, GAA, SPIDR, NAGLU, SIGLEC8, UCP3, GALR1, KSR1, SLC22A6, CADM4, ADRA1A, AP5S1, RPL23AP53, COX10, SPTLC2, AP1G2, AARS1, CCHCR1, TNNT2, SIRT5, LOC100287483, RFX7, ACBD3, ARL6IP4,
GLRA1, FBXO24, CCDC28B, SLC25A6, FN1, SNAPC5, TIMELESS, LUZP2, NDUFAF3, SCAMP2, TONSL, EPO, CSNK1G1, RRP8, HNF1A, EEF1G, GUCA1B, SORBS3, ATP1B4, ASIC4, FBXL8, ACADVL, MNMIP1, STX4, RPL19,
PAX8, GFER, PCYT1B, CAD, RPL41, PIGO, MRTFA, ZMYM5, MUTYH, TRPC5, WIZ, SLCO5A1, SMYD5, POU6F1, CEP131, CLUL1, B4GALT7, KAT8, C13ORF41, TRMT9B, METTL13, POU3F4, DPYSL2, VPS33A, UNC119,
EEF1A1, SLC25A10, CLCN1, NPFFR1, HOXC13, SRSF1, SHMT1, VHL, CLIC4, POLR2A, PTTG3P, SCN2B, GPR25, TRGV5, GRIK5, PDPR, CCDC85B, MRPS14, PSME1, P2RY1, LOC644450, RFXAP, SLC38A12, MRPS11, RPL7A,
ATG3, ELAVL1, HSPB1, PRDM8, HNF4A, RAB11FIP3, CHRNB1, TLX2, SEMA4G, OCEL1, TADA3, SUMO1, OXLD1, EXTL3, C14orf93, RPS27, TEX261, THTPA, LY6G6E, MROH9, CFL1, USP22, ID2B, TMEM214, COMMD4,
HAP1, NIPSNAP1, ENTPD2, VARS1, FUS, SMO, CCNK, ELOA2, ABCD4, MGAT4C, SNRPC, RPS18, GTSE1, ESF1, HR, RRP1, SDHA, ABHD14A, FLII, MIS18A, HLCS, GNPDA1, RPS14P3, CPN2, ZNF556,
ARFRP1, LRRC75B, ATXN2L, RPS23, HOXD12, RPL32, LOC57399, BOK, NKX6-1, FOXRED2, RPS4X, RASSF8, KCNAB3, PSG9, SLC2A11, TRADD, ERBB2, PLEKHM2, LOC100507284, RECQL5, SH3BP1, BUB1, PRKN, AVPR2, APEX1,
CBX8, PRKAR1B, SLC35F6, MMP24, MRPL13, RNF31, XYLB, DNAJC8, YIPF2, SYDE1, EXOC6B, PRPF19, CPLX2, MRPL19, SOCS7, TBX4, CBL, SPTAN1, PELP1, RPLP0, OR2H2, NF2, WDR55, NUDT7, S100A5,
NSL1, APEH, LCAT, CCT8, P2RX3, RPS15, FOXN2, USF2, ARHGEF12, DRG2, KRT18, MYT1, CLN6, H4C13, CCT5, SZT2, ZCWPW1, DNAJB12, FOXL1, FAM13C, IL17RC, SRC, CACNG4, FGF17, OTUD7B,
LOC100287590, SLC25A1, FAM110D, MCM3AP-AS1, RPL21, PWAR5, PPIA, TOP3A, SNX5, PCNA, BRD7P3, ITGB8, CHRD, UNC93A, KLF17P1, BAIAP2, RAN, RNASEH2A, GALK1, CZIB, MTA2, CHERP, SMAD9, ELP3, SNX1,
BCKDK, GLP2R, CCDC57, SCN5A, RRP7A, RPS3A, FHIP2B, PFN1, MYH15, PARD6A, C3, MLL4, DDX28, NPHS1, ALDOAP2, TCL6, TUBG2, CYP2A7P1, BRF1, GPS1, VPS53, WAS, KIF1C, MYOG, TMEM209,
SYNGR2, RPL23A, CLUH, ERBB3, HTR6, FAM66D, HTR1D, TMEM238L, DAG1, NPAS1, HS3ST3B1, NDUFA9, EFCAB11, RTEL1, NOP56, PPY2P, GATD3, CYREN, TYRO3, CFAP410, ACADS, TCOF1, RBBP9, UCN, TNP1
